Organism: Homo sapiens
Source: Enrichr library LINCS L1000 Chem Pert
Set type: genes differentially expressed after treatment with a drug or compound
Resource: https://clue.io/

Up-regulated or higher (89):
LAMA3, SESN1, GSTA4, DACH1, CCL5, GPM6B, FABP7, SLC4A4, SULT1A1, ALDH4A1, KIFAP3, AGT, GPER1, LMO3, MINDY1, EVL, SCD, PIK3R1, ERBB2, OLFM4, NUPR1, ABAT, CXCL14, CHI3L1, CLU,
QPRT, UGT2B28, BDH2, PHGDH, C1S, CAT, ID2, ST6GAL1, AMACR, FDFT1, IFI30, SCYL3, APOE, CCL4, WWOX, HMGCS1, SLC24A3, CEBPA, SERPINA1, FEZ1, CEP70, PLEKHA5, CLIC3, BASP1, GLUL,
NPC2, GPM6A, EBP, LYST, ACSF2, HMGCS2, DBI, FGFR3, NDRG2, MVP, PDLIM1, SCP2, DDIT4, VAT1, CKB, BBOX1, CES1, CRYAB, C1R, FABP1, BEX3, MSMO1, TMT1A, PDZK1IP1, IGFBP6,
SEMA5A, AKR1C1, AKR1C2, MPC2, ID4, CDKN2C, PBLD, SLPI, SEPTIN8, RBKS, CCNG2, MMP7, C14orf132, HMOX1

Down-regulated or lower (75):
ADAM9, ADM, AMIGO2, ANXA1, ANXA3, AREG, ARHGAP29, ASPH, CD200, CD55, CEMIP2, COL15A1, CRABP1, CSGALNACT1, CTNND1, CXCL8, CYTL1, DLK1, DUSP6, EIF4A1, ELK3, EMP1, EPHA2, EREG, ERG,
F2RL1, FHL2, FOSL1, HES1, HK2, ICAM1, IER3, INPP1, ITGA6, ITM2A, JAG1, KPNA2, KRT8, MAFF, MAGEA12, MAGEA3, MAGEA6, MCAM, MFSD12, NIBAN1, NOP56, NR2F2, NTS, PHLDA1, PLK2,
PLOD2, PLS3, PMP22, POLG2, RAPGEF5, SERPINB1, SHC1, SLC12A2, SLC16A3, SLC35F2, SLC38A2, SMURF2, SOX4, SPRY1, SPRY4, SPTAN1, STEAP1, TFF3, TFRC, TGFBR2, THBS2, TM4SF1, WWTR1, XBP1, YRDC

Gene set: LJP009 HEPG2 24H-KIN001-265-1.11
